# droperidol

Organism: Homo sapiens
Source: DSigDB
Evidence: expression signature from Connectivity Map microarrays

Up in HL60 cells (8):
- ADAM10 (ADAM metallopeptidase domain 10)
- CCNE2 (cyclin E2)
- CD46 (CD46 molecule)
- DDX3X (DEAD-box helicase 3 X-linked)
- LMAN1 (lectin, mannose binding 1)
- MCL1 (MCL1 apoptosis regulator, BCL2 family member)
- NXT2 (nuclear transport factor 2 like export factor 2)
- PRKAR1A (protein kinase cAMP-dependent type I regulatory subunit alpha)

Down in PC3 cells (1):
CYP1B1
